# CPC014 HCC515 6H-hts 12526-10.0

Organism: Homo sapiens
Source: Enrichr library LINCS L1000 Chem Pert
Set type: genes differentially expressed after treatment with a drug or compound
Resource: https://clue.io/

Up-regulated or higher (60):
- HIGD1B (HIG1 hypoxia inducible domain family member 1B)
- SESN1 (sestrin 1)
- HSD17B11 (hydroxysteroid 17-beta dehydrogenase 11)
- CFH (complement factor H)
- DNAH3 (dynein axonemal heavy chain 3)
- ANK1 (ankyrin 1)
- ZWILCH (zwilch kinetochore protein)
- GCFC2 (GC-rich sequence DNA-binding factor 2)
- ZSWIM1 (zinc finger SWIM-type containing 1)
- GJB3 (gap junction protein beta 3)
- AK2 (adenylate kinase 2)
- MLLT11 (MLLT11 transcription factor 7 cofactor)
- APOE (apolipoprotein E)
- PSMC6 (proteasome 26S subunit, ATPase 6)
- CLN5 (CLN5 lysosomal BMP synthase)
- CRBN (cereblon)
- ZSCAN2 (zinc finger and SCAN domain containing 2)
- APBA1 (amyloid beta precursor protein binding family A member 1)
- BCL6 (BCL6 transcription repressor)
- ARHGAP12 (Rho GTPase activating protein 12)
- TMEM97 (transmembrane protein 97)
- HHLA1 (HHLA1 neighbor of OC90)
- CLTB (clathrin light chain B)
- COCH (cochlin)
- ADRA1D (adrenoceptor alpha 1D)
- CCNA2 (cyclin A2)
- SPAG7 (sperm associated antigen 7)
- GNB5 (G protein subunit beta 5)
- NFX1 (nuclear transcription factor, X-box binding 1)
- ATP2A3 (ATPase sarcoplasmic/endoplasmic reticulum Ca2+ transporting 3)
- EIF3A (eukaryotic translation initiation factor 3 subunit A)
- EGFR (epidermal growth factor receptor)
- FBXL12 (F-box and leucine rich repeat protein 12)
- VIPAS39 (VPS33B interacting protein, apical-basolateral polarity regulator, spe-39 homolog)
- ZSCAN18 (zinc finger and SCAN domain containing 18)
- ITGA4 (integrin subunit alpha 4)
- BRAP (BRCA1 associated protein)
- CD74 (CD74 molecule)
- COX7B (cytochrome c oxidase subunit 7B)
- CORO1A (coronin 1A)
- FMO2 (flavin containing dimethylaniline monoxygenase 2)
- AGFG2 (ArfGAP with FG repeats 2)
- TRIM13 (tripartite motif containing 13)
- G3BP2 (G3BP stress granule assembly factor 2)
- IL17RC (interleukin 17 receptor C)
- CD40 (CD40 molecule)
- GLRX (glutaredoxin)
- DHRS2 (dehydrogenase/reductase 2)
- RPS6KB1 (ribosomal protein S6 kinase B1)
- PTGES (prostaglandin E synthase)
- ADCYAP1 (adenylate cyclase activating polypeptide 1)
- CRB1 (crumbs cell polarity complex component 1)
- E2F1 (E2F transcription factor 1)
- DGKI (diacylglycerol kinase iota)
- HBS1L (HBS1 like translational GTPase)
- MAPKAPK2 (MAPK activated protein kinase 2)
- OAT (ornithine aminotransferase)
- PGAM1 (phosphoglycerate mutase 1)
- LAP3 (leucine aminopeptidase 3)
- COPZ2 (coat protein complex I subunit zeta 2)

Down-regulated or lower (60):
- ABCA5 (ATP binding cassette subfamily A member 5)
- ABCC6 (ATP binding cassette subfamily C member 6)
- ABCF2 (ATP binding cassette subfamily F member 2)
- ACSBG1 (acyl-CoA synthetase bubblegum family member 1)
- ADAMTS6 (ADAM metallopeptidase with thrombospondin type 1 motif 6)
- AKIRIN2-AS1
- AKR1A1 (aldo-keto reductase family 1 member A1)
- AMPD1 (adenosine monophosphate deaminase 1)
- AMPD2 (adenosine monophosphate deaminase 2)
- ARMC9 (armadillo repeat containing 9)
- ARSD (arylsulfatase D)
- ASAP2 (ArfGAP with SH3 domain, ankyrin repeat and PH domain 2)
- ASPH (aspartate beta-hydroxylase)
- B4GALT7 (beta-1,4-galactosyltransferase 7)
- BCKDHB (branched chain keto acid dehydrogenase E1 subunit beta)
- CCL5 (C-C motif chemokine ligand 5)
- CDC40 (cell division cycle 40)
- CNOT7 (CCR4-NOT transcription complex subunit 7)
- COMT (catechol-O-methyltransferase)
- COPS7B (COP9 signalosome subunit 7B)
- COPS8 (COP9 signalosome subunit 8)
- CTRB2 (chymotrypsinogen B2)
- DDB1 (damage specific DNA binding protein 1)
- DHRS9 (dehydrogenase/reductase 9)
- DKC1 (dyskerin pseudouridine synthase 1)
- DTNB (dystrobrevin beta)
- DYNLT3 (dynein light chain Tctex-type 3)
- EHMT1 (euchromatic histone lysine methyltransferase 1)
- EIF2B3 (eukaryotic translation initiation factor 2B subunit gamma)
- FAM149B1 (family with sequence similarity 149 member B1)
- FBXO5 (F-box protein 5)
- FRMPD4 (FERM and PDZ domain containing 4)
- GMDS (GDP-mannose 4,6-dehydratase)
- GTSE1 (G2 and S-phase expressed 1)
- IGFBP1 (insulin like growth factor binding protein 1)
- IKBKB (inhibitor of nuclear factor kappa B kinase subunit beta)
- ITGB3 (integrin subunit beta 3)
- KAT7 (lysine acetyltransferase 7)
- KCNA6 (potassium voltage-gated channel subfamily A member 6)
- KCND2 (potassium voltage-gated channel subfamily D member 2)
- KIF5C (kinesin family member 5C)
- KIR3DL1 (killer cell immunoglobulin like receptor, three Ig domains and long cytoplasmic tail 1)
- LHX1 (LIM homeobox 1)
- LINC01565 (long independently transcribed non-coding RNA 1565)
- MBNL1 (muscleblind like splicing regulator 1)
- MVB12B (multivesicular body subunit 12B)
- NALF2 (NALCN channel auxiliary factor 2)
- NOLC1 (nucleolar and coiled-body phosphoprotein 1)
- NPBWR2 (neuropeptides B and W receptor 2)
- NPRL3 (NPR3 like, GATOR1 complex subunit)
- NR2F6 (nuclear receptor subfamily 2 group F member 6)
- PIP4K2A (phosphatidylinositol-5-phosphate 4-kinase type 2 alpha)
- PNMA2 (PNMA family member 2)
- SH3BP5 (SH3 domain binding protein 5)
- SOS2 (SOS Ras/Rho guanine nucleotide exchange factor 2)
- TATDN2 (TatD DNase domain containing 2)
- TPI1 (triosephosphate isomerase 1)
- UGCG (UDP-glucose ceramide glucosyltransferase)
- WEE1 (WEE1 G2 checkpoint kinase)
- XBP1 (X-box binding protein 1)
